Organism: Homo sapiens
Source: Harmonizome dataset NIBR DRUG-seq U2OS MoA Box Gene Expression Profiles
Set type: drug perturbation
Association: gene-drug perturbation associations by differential expression of gene following drug perturbation
Measurement: gene expression by RNA-seq

Increased expression (185):
RPS21 RPLP1 RPL37A RPS27 COX6B1 RPL37 RPL38 RPLP2 UQCR10 RPL35 RPS3 ROMO1 UBB RPS15 RPL35A RPS29 RPL18A RPL18 C19orf33 TIMM17B MRPL14 FAU UBA52 NDUFA9 MT1E
FIS1 ANXA2 TMSB10 RPS19 CISD3 COX8A NDUFA11 RPL41 NDUFAF8 NDUFB9 LGALS1 MZT2B RPS15A RPS5 RPS10 NDUFB7 RPL8 ATOX1 S100A2 TIMM13 UQCR11 COX6A1 COX5B TIMP1 RPL28
ELOB RPL39 PSMC3 TMA7 BOP1 TMEM256 TPM2 RPL19 GADD45GIP1 S100A6 RPS26 NDUFA3 RPL36 MT2A BLVRB MYL12B RPS9 RPL34 UQCC3 NDUFB10 UBC POLR2L SSNA1 MRPL41 MRPL40
RPL13A ATP5F1E OST4 TMEM109 NDUFA13 NHP2 XAGE1A KRT17 COMMD4 TMEM258 NAA38 LAMTOR4 HMGA1 UBL5 SSR4 ISG15 NDUFC2 SNRPB GAPDH SEM1 RPS14 SNRPC GALE ATP5MF C12orf57
NF2 PRDX5 LAGE3 PSMB6 DPM3 TMEM9 IFITM3 GUK1 SNRPD2 TALDO1 MICOS13 MTLN ASL ATP5ME MFSD2B RPS18 TBCB PTGES2 LMNA UQCC2 NDUFA2 S100A9 LOC112694756 EIF5AL1 BOLA2B
NME1 RUVBL2 PNKD POLR2F ANXA1 LAMTOR1 MRPL52 CCNI PLEKHM2 SF3B5 TUBB4B HSD17B10 COX4I1 MYL2 RPL22 C19orf81 AURKAIP1 NNMT TNNI3 SCAND1 HINT2 UQCRH ZNRD2 ZNHIT1 DMAC1
RABAC1 NDUFB6 TOMM5 SHISA5 MRPL54 RPS7 RPLP0 LRRC47 HDGF PSMB7 UTS2B YDJC RPL27 ZNF90 NDUFS5 TMEM205 MRPL13 ECI1 PAGE2B PYCR1 TUFM ARL2 HSPB1 MVP YIF1A
VPS28 PTPN11 NDUFS7 TSPO HSPA8 ERGIC3 CDK5RAP1 MRPL51 GSDMD FES

Decreased expression (32):
CAP1, RHOA, SPARC, TARDBP, COTL1, TNFRSF1A, PKM, ANKRD40, ANXA5, EVL, RAP1A, CCN2, MAGED1, ARL5B, ZDHHC4, SUPT20H, PGM1, RAB7A, SMG1, MCM3, PPM1G, CANT1, COPA, UBE4B, EIF2AK1,
AGO2, EI24, CTNNA1, IKZF5, ACTN1, COL27A1, SYNGAP1

Gene list: BB-08-WM33_0.01uM
Dose=0.01uM, AM 281, CNR1 antagonist targeting CNR1 (Novartis, 4302962)
Link: https://pubchem.ncbi.nlm.nih.gov/compound/4302962
